# imidurea-5062

Organism: Homo sapiens
Source: Harmonizome dataset CMAP Signatures of Differentially Expressed Genes for Small Molecules
Set type: small molecule perturbation
Association: gene-small molecule associations by differential expression of gene following small molecule perturbation
Measurement: gene expression by microarray

Increased expression (97):
ACVR1B EMILIN2 FN1 GLB1L AR SDS ATP6V0A2 FHL3 IRF4 FRAS1 BAIAP3 VAV1 ZNF224 SLC2A5 CES3 ZMIZ2 GRM8 FBXW7 NRF1 DGCR8 CYP2A7 APAF1 KCNJ5 IL17RB DBNDD1
NFKBIB ZEB2 CREBZF TNS1 EGFR MMP11 RIMS3 IGL ALOX12P2 MATK GP6 PLEKHG3 INO80D PTPRN2 ZFP2 CLCN7 NPC1 PPIL2 ALOX5AP ZNF710 WSB1 WAS MYL10 COL4A6 INE1
MX1 PIGQ TP53TG5 BICC1 NPC1L1 COQ7 GABBR1 NOVA2 AKAP5 HOXB6 CFAP410 RPA4 CCDC57 NR2F6 ADAP2 ZBTB20 DDX51 PDGFA A4GALT CTSS CNNM4 KAZALD1 CD6 GNL3LP1 RGS10
MST1 ERBB4 AAK1 GRIK5 HEMK1 POM121 DGKA KYNU NDRG2 ETV1 VCX2 ARNT KCNQ3 SETD1A TMT1A PIP5K1A SIDT2 GDPD3 CEP41 TNFAIP2 TM4SF20 GK3

Decreased expression (99):
- CEP97 (centrosomal protein 97)
- ZNF862 (zinc finger protein 862)
- BFSP1 (beaded filament structural protein 1)
- MAGEF1 (MAGE family member F1)
- CAPN15 (calpain 15)
- FOXN2 (forkhead box N2)
- CLDN1 (claudin 1)
- MICAL1 (microtubule associated monooxygenase, calponin and LIM domain containing 1)
- MED15 (mediator complex subunit 15)
- SPTBN2 (spectrin beta, non-erythrocytic 2)
- ARL14 (ARF like GTPase 14)
- CBR4 (carbonyl reductase 4)
- H4C3 (H4 clustered histone 3)
- RAB27B (RAB27B, member RAS oncogene family)
- SUGCT (succinyl-CoA:glutarate-CoA transferase)
- CYP7B1 (cytochrome P450 family 7 subfamily B member 1)
- IL7 (interleukin 7)
- H3C1 (H3 clustered histone 1)
- PLEKHG6 (pleckstrin homology and RhoGEF domain containing G6)
- SMAD7 (SMAD family member 7)
- CDK6 (cyclin dependent kinase 6)
- PRSS53 (serine protease 53)
- ZNF37BP (zinc finger protein 37B, pseudogene)
- SCIN (scinderin)
- DRC4 (dynein regulatory complex subunit 4)
- BIRC3 (baculoviral IAP repeat containing 3)
- ZDHHC11 (zDHHC palmitoyltransferase 11)
- PLA2G15 (phospholipase A2 group XV)
- H2BC11 (H2B clustered histone 11)
- PDZK1 (PDZ domain containing 1)
- RPGR (retinitis pigmentosa GTPase regulator)
- DEPTOR (DEP domain containing MTOR interacting protein)
- ABHD8 (abhydrolase domain containing 8)
- OCLN (occludin)
- SETBP1 (SET binding protein 1)
- H2AJ (H2A.J histone)
- IFI44L (interferon induced protein 44 like)
- SLITRK5 (SLIT and NTRK like family member 5)
- GPR3 (G protein-coupled receptor 3)
- ANKRD36 (ankyrin repeat domain 36)
- DGCR11 (DiGeorge syndrome critical region gene 11)
- MED9 (mediator complex subunit 9)
- ANXA10 (annexin A10)
- KCNJ8 (potassium inwardly rectifying channel subfamily J member 8)
- ZNF667 (zinc finger protein 667)
- YOD1 (YOD1 deubiquitinase)
- STRN4 (striatin 4)
- HNRNPA3P1 (heterogeneous nuclear ribonucleoprotein A3 pseudogene 1)
- PDE6C (phosphodiesterase 6C)
- SLC3A1 (solute carrier family 3 member 1)
- CYP39A1 (cytochrome P450 family 39 subfamily A member 1)
- CSF1R (colony stimulating factor 1 receptor)
- APH1B (aph-1B gamma-secretase subunit)
- TRABD (TraB domain containing)
- TICAM1 (TIR domain containing adaptor molecule 1)
- MBL1P (mannose binding lectin 1, pseudogene)
- FAM120C (family with sequence similarity 120 member C)
- WNT10B (Wnt family member 10B)
- DNAAF11 (dynein axonemal assembly factor 11)
- EN1 (engrailed homeobox 1)
- RAB4B (RAB4B, member RAS oncogene family)
- TRAPPC13 (trafficking protein particle complex subunit 13)
- IL11RA (interleukin 11 receptor subunit alpha)
- SNTA1 (syntrophin alpha 1)
- CCP110 (centriolar coiled-coil protein 110)
- ETS1 (ETS proto-oncogene 1, transcription factor)
- MACF1 (microtubule actin crosslinking factor 1)
- STIM1 (stromal interaction molecule 1)
- RHBDF2 (rhomboid 5 homolog 2)
- RGCC (regulator of cell cycle)
- ECE1 (endothelin converting enzyme 1)
- NUDT6 (nudix hydrolase 6)
- HOOK1 (hook microtubule tethering protein 1)
- TIGD6 (tigger transposable element derived 6)
- BSPRY (B-box and SPRY domain containing)
- LGALS3BP (galectin 3 binding protein)
- XRCC3 (X-ray repair cross complementing 3)
- SULT1B1 (sulfotransferase family 1B member 1)
- CD70 (CD70 molecule)
- ZNF43 (zinc finger protein 43)
- STEAP4 (STEAP4 metalloreductase)
- MOB3B (MOB kinase activator 3B)
- ACOX2 (acyl-CoA oxidase 2)
- PARP3 (poly(ADP-ribose) polymerase family member 3)
- AK5 (adenylate kinase 5)
- PIGZ (phosphatidylinositol glycan anchor biosynthesis class Z (Gwada blood group))
- CLEC2B (C-type lectin domain family 2 member B)
- CLUHP3 (CLUH pseudogene 3)
- ODF2 (outer dense fiber of sperm tails 2)
- RUSC2 (RUN and SH3 domain containing 2)
- SLC18A2 (solute carrier family 18 member A2)
- USP32 (ubiquitin specific peptidase 32)
- PPP4R3B (protein phosphatase 4 regulatory subunit 3B)
- SCD5 (stearoyl-CoA desaturase 5)
- MCUB (mitochondrial calcium uniporter dominant negative subunit beta)
- BBOF1 (basal body orientation factor 1)
- GTF3C5 (general transcription factor IIIC subunit 5)
- FGF23 (fibroblast growth factor 23)
- OR7E156P (olfactory receptor family 7 subfamily E member 156 pseudogene)
